Organism: Rattus norvegicus
Source: Enrichr library DrugMatrix
Set type: genes differentially expressed in rat or human cells and tissues after a compound
Resource: https://ntp.niehs.nih.gov/drugmatrix/

Up-regulated or higher (314):
Abcb11, Abcc6, Acaa1b, Acaa2, Acad8, Acadl, Acads, Acox1, Acsl1, Acsl3, Acss2, Adh1c, Adh4, Adora3, Agl, Agpat2, Agt, Agxt2, Ahcy, Aif1, Akr1c14, Akr1d1, Alad, Aldh3a2, Amacr,
Amfr, Ammecr1l, Ang, Apoa5, Apoe, Arl2bp, Asgr1, Asgr2, Atp5mc2, Atp6ap2, Atrn, Azgp1, Bach1, Btg2, C1qa, C1qb, C1qc, C4bpa, C4bpb, C5h1orf50, Ccl5, Cd14, Cd74, Cdip1, Cdo1,
Cebpa, Cept1, Ces1c, Ces1e, Cfi, Cfl1, Chka, Chst10, Churc1, Cib2, Clec4f, Clic2, Clk4, Clpx, Clu, Cnppd1, Col18a1, Comt, Cope, Cops4, Copz1, Coq9, Cox18, Cox5a, Cox7b,
Cp, Cpn1, Cpt1a, Cpt2, Cr1l, Crat, Crot, Crym, Csad, Ctdsp1, Ctsd, Ctsf, Ctss, Cxcl12, Cyp2a2, Cyp2e1, Cyp4f6, Cyp51, Cyp8b1, Ddc, Decr1, Depp1, Dhrs3, Dio1, Dlc1,
Dpp4, Dpyd, Dram2, Dstn, Ebp, Echs1, Eci3, Egfr, Ehhadh, Ei24, Emc3, Enc1, Ephx2, Faap24, Fabp7, Fads1, Fah, Fahd1, Fahd2a, Fcgrt, Fcna, Fdft1, Fetub, Fgb, Fmo1,
Ftcd, Fth1, Furin, G3bp2, G6pc1, Galnt11, Gc, Gckr, Gjb1, Glod5, Glul, Glyatl2, Gmfg, Gne, Gstp1, Gucy1b2, Hacd2, Hacl1, Hadhb, Hao2, Hectd1, Hmga2, Hmgcr, Hmgcs1, Hoga1,
Hp, Hrg, Hsd17b10, Hsd3b7, Ibsp, Id2, Idi1, Ier2, Ip6k1, Irf2bpl, Isoc2b, Itih3, Itih4, Kdelr1, Khk, Pnp, Klkb1, Kynu, Lamp2, Lcat, Lcp1, Ldha, Litaf, LOC100910973, LOC120101643,
LOC366772, Ltap1, Lypla2, Lyve1, Macrod1, Maob, Mbl1, Mlycd, Mrpl27, Msmo1, Mtarc2, Mtus1, Mvd, Mvk, Napa, Ndufa3, Net1, Nit2, Nlgn2, Nme3, Nop53, Npc2, Nr1h4, Nrep, Nsdhl,
Ntmt1, Os9, Osgin1, Ostf1, P4hb, Pbld1, Pccb, Pcyt2, Pdia3, Pgrmc2, Pkdcc, Plg, Pmpca, Pnrc1, Polg, Pon1, Popdc2, Ppdpf, Ppp2r1b, Prodh2, Prph, Psmb4, Psmb7, Psmd2, Psme1,
Pts, Rab29, Rack1, Raly, Rbis, Rbks, Rbp1, Retsat, Rfc1, RGD1565157, Rmnd5a, Rpl10, Rpl39, Rpl6, Rps10, RT1-Da, Sc5d, Scarb1, Sdc2, Selenbp1, Selenof, Sephs2, Serpina10, Serpina11, Serpina3m,
Serpina7, Serpind1, Serping1, Sert1, Sigmar1, Slc10a1, Slc16a1, Slc22a1, Slc22a18, Slc22a7, Slc25a25, Slc25a30, Slc27a2, Slc38a2, Slc6a13, Slco1a1, Slco2b1, Smad5, Smpd1, Snrnp25, Sparc, Spp2, Srrm2, Srsf5, Stap2,
Stard10, Stmn1, Sub1, SULT1C1, Sult1e1, Sult2a1, Swi5, Tacr1, Tcp1, Tent2, Tln1, Tmbim6, Tmed9, Tmem14c, Tmem150a, Tmem223, Tmt1a, Tnfsf12, Tprg1l, Tpt1, Trappc6a, Ttn, Txndc12, Txndc15, Tyrobp,
Ube2r2, UGT1A6, Upb1, Urod, Use1, Usp3, Vdac2, Vegfa, Vtn, Wdr13, Wsb2, Xpo7, Xylb, Zfp36l1

Down-regulated or lower (286):
Pgam1, Rbbp7, Perp, St3gal6, Cyp3a23-3a1, Atp5f1d, Tfrc, Prelid1, Nupr1, Aldh6a1, Gbe1, Gstt3, Pyroxd2, Dnajb9, Mrps5, Serpini2, Pxmp2, Selenop, Ndufb5, Rnf10, Snx3, Tceal8, Cd1d1, HSD3B, Rpl32,
Cyp2c6, Cyb5a, Vamp4, Tardbp, Psmb3, Vps29, Bkgd, Tmem176a, Vps51, Chordc1, Cmpk1, Prpsap2, Phb2, Pacsin2, Cks1b, Gadd45a, Tat, Mtarc1, Mdh1, Acadvl, Pah, Tbca, Rdh16, Ube2l6, Parp16,
Srd5a1, Xpo1, Pecr, Abi1, Yipf5, Sar1b, Mrpl53, Polr2i, Smim14, CES5, Mrps23, Creg1, Plau, Hspa5, Immt, Alb, Myadm, Txn1, Rrp7a, Mrps25, Esd, S100a16, Cmc1, Lman1, Psma1,
Uox, Tmem205, Asic3, Cth, Timm23, Csde1, Apoa2, Serbp1, Park7, Cdh1, Snw1, Slc40a1, Atp5mc3, Tmem256, Spcs3, Reep6, Cops9, Tmed7, Sumo3, Ndufb10, Havcr1, Mgmt, Timm10, Mrps24, Atp5mf,
Mif, Ssr3, Shmt2, Uqcc2, Ugdh, Nipsnap3a, Stat3, Ccdc47, Mrpl17, Mrpl11, Mgst1, Gsta2, Rps20, Psmb9, Osbpl9, Prdx1, Tspan31, Enpep, Pemt, C3, Prodh1, Fabp1, Gys2, Katnbl1, Hprt1,
Ephx1, Pgap6, Mrpl43, Ldhal1, Mcee, Tram1, Sdhb, Sec11a, Gdi2, Hspa8, Avpr1a, Mrpl32, Kdelr2, Scp2, Rps11, Grpel1, Lurap1l, S100b, Cmbl, Mrps11, Fkbp11, Cyp2c22, Urah, Stac3, Cpb2,
Ethe1, Mrps7, Gda, Serpina3c, Wfdc2, Cxxc5, Ttc1, Creld2, Abhd8, Tmed2, Apoa1, Cyp2c11, Atp5f1a, Pck1, Mal2, Rab5if, Nfib, Dpys, Gnmt, Dgat2, Wbp2, Cavin3, Rcbtb2, Gnpnat1, Hsbp1,
Tmem126a, Serp1, Nipsnap1, Rpl18, Ndufa5, Ciao2a, Arl8b, Rpl23, Eif2s1, Nfatc4, Ran, Psmb2, Pabir1, Pttg1ip, Hspe1, Rai14, Arf4, Adra2b, Oas1k, Bcap31, Hmgn1, Ddx1, Pfkfb1, Cycs, Baat,
Map2k5, Fam162a, Psma6, Skic8, Calm2, Mrps28, Adtrp, Atp5mc1, Otc, Dcxr, Pcbp1, Fez2, Tsku, Acy1, Shfl, Mgat4b, Phlda3, Apcs, Acta2, Haao, Gsta3, C18h18orf32, Mtch2, Ccl6, Psma4,
Marchf6, Tm4sf4, Rps19, Tln2, Isca2, Rps3a, Bckdhb, Fasn, Mrps31, Mrpl42, Ca3, Cyp7a1, Cyp1a2, Adi1, Hadh, Psph, Gldc, Kcna2, Ndufb8, Manba, Gemin6, Acly, Lamtor2, Uqcrh, Acox2,
Eef1b2, Pdia5, Tubb4b, Ghdc, Rps6, Btf3, Enpp2, Sec23b, Slc2a2, Apoc1, Ppa1, Mdh2, Adhfe1, LOC685548, Ivd, Rarres2, Fmc1, Ssr2, Prkd3, Atp2b1, Manf, Smap2, Ndufb11, Cdc50a, Tsc22d1,
Rnf181, Nit1, Atp5po, Pigr, Stbd1, Grhpr, Cd302, Npm1, Orm1, Pgrmc1, Uxt

Gene list: Amoxicillin-1100 mg/kg in Water-Rat-Liver-1d
